Organism: Homo sapiens
Source: Enrichr library LINCS L1000 Chem Pert
Set type: genes differentially expressed after treatment with a drug or compound
Resource: https://clue.io/

Up-regulated or higher (155):
ADH5 CYTH1 AASS MRPL19 GABRB3 ATP2B1 HYMAI DICER1 PPIL2 ARL6IP1 CCDC59 HTR3A CD44 GOLGA1 BIN2 C11orf71 ELF5 SMYD3 BCLAF1 CAV1 REG1CP APOE AVEN TAF4 ADAM11
MAP3K7 CREB3L1 ARHGAP35 BLTP2 CHI3L1 ARHGAP33 SMNDC1 AP2S1 GPR107 NPHP4 MNAT1 CORO1A TSKU DGCR11 SPAG7 EI24 AMACR AKAP8L P4HTM JPT2 ABHD2 NFATC3 DLGAP4 TRIM13 CLDN7
GTF2E2 ATXN2L BEX4 PTPRF EMC7 GGA2 AK2 UBE2C C2CD5 AIP BHLHE40 AQP1 HESX1 PHKB NPM1 LIPA CACNG5 UBQLN2 LRPAP1 CEP104 GYPA HSD17B11 HOXA10 PAGR1 ZNF148
CYSLTR2 ATP11A ITGB6 EN1 KIF5C FUBP1 DSG2 CHD8 NUDT21 ALG8 LAMB4 PRCP CAPN10 PRDX1 CCND2 NOS3 RAD50 DNAAF2 AMDHD2 C6orf62 CCKBR COBLL1 FOLR1 ACO1 ADCY2
DPYSL3 RASA1 HNF4G ALDH3A2 EIF1AX ARSD ITGB5 ANGPTL2 XPO7 KIF18B NRG1 CENPS SMC1A TAF1A TMEM97 GNL3L GPR22 GOLGA2 CACNG4 CD6 CCR9 CBLL1 NFIB CAV2 REEP5
CARMIL1 BNIP3L FZD3 IGHM LAP3 COPZ2 CASQ1 CCL25 FBXL12 BAP1 ITM2B FOXC2 C2orf42 EGFR TM4SF1 DHRS9 FN1 GULP1 NOX4 DNAH6 HEMK1 CDC27 HOMER2 GCFC2 LEPR
GALNS CASP6 ZNF586 DUSP5 PTK2B

Down-regulated or lower (44):
ABCC8, ABR, ACSL3, ADCY9, ADSS2, ANK2, ARL3, ASS1, ATP6V0A4, ATP8B2, BCKDHB, BEGAIN, CACNA1C, CAPN3, CCNC, CD68, CES3, CHML, COPB2, CYP1A1, DEFB1, DENR, DHRS2, EHBP1, EID1,
ELSPBP1, FCER2, GAP43, GJB5, GRK3, HSPA13, KCND3, KRT31, LINC01565, LSR, MAPKAPK2, MEF2C, MPP3, PDE4DIP, PRPF18, RUVBL1, SNX11, STAT5B, TEAD3

Set: CPC010 PC3 6H-BRD-K53932786-10.0
